Set: Containing Tp73-As1 Sponge Mir-941 GSE93716 1
Species: Homo sapiens
Database: Enrichr library RNAseq Automatic GEO Signatures Human
Study: GSE93716
Set type: genes differentially expressed between conditions of a GEO RNA-seq study

Up-regulated or higher (250):
CSF1 NFIC DHX58 TRIM5 IFNL1 CHD6 KMT2D NUB1 IFITM3 APOL3 DHRS2 OGFR TRIM21 HLA-F RERE ECE1 DSP ID4 IFI6 SERPINB9 APOL2 NAMPT SHFL RSAD2 NOTCH1
IRF9 MMP13 SMARCC2 ATXN2L HSPA1B MX1 PTMA HLA-E PIK3AP1 MT-ND3 MRPL4 ZC3HAV1 MT-ND4 IFIH1 LAMP3 NECTIN2 LGALS3BP UBALD2 UNC93B1 PDZD2 RP11-206L10.2 CCL5 AC004057.1 HCFC1 BRD2
TRIM26 TMEM123 ZFP36L1 CIZ1 SH3GL1 EGR1 IFITM2 MT2A NMI SLC30A1 CALM3 TLR3 TRANK1 DPP7 MT-CO3 GPS2 STAT2 OAS3 HSH2D PML CALR IFITM1 GMPR MT-ATP6 APOBEC3G
HLA-A HLA-C FOXC1 CTD-2132N18.3 EIF2AK2 RP11-466H18.1 ATN1 BAHCC1 ANKRD13B HLA-B SERPING1 LY6E ERAP1 KRT8 XXBAC-BPG246D15.9 IFI27 BTN3A2 RBCK1 ZNFX1 UBA7 UBE2L6 NCOA7 POLR2A ETV7 MT-CO2
TNC NLRC5 WARS1 GFOD3P EPSTI1 OASL PARP12 APOL6 IRF1 AC006486.9 NUCB1 CHERP MTRNR2L12 ERF RP11-274B21.2 UBAP2L RRBP1 SP100 TRIM22 FAM157A RP11-1212A22.1 SPATS2L MT-ND5 SP140L MT-CO1
MT-ND6 CIC GBP3 PRMT2IP MT-ND2 SGTA MTND2P28 HSPA1A MDC1 CYB5R3 RAB1B BAG3 KMT2B RNF213 PRR12 PSMB8 ISG15 CC2D1A SF3A2 H1-0 PSIP1 B2M PLEKHA4 POU3F2 TRIM14
MDK MOV10 LSR CREBBP ISG20 GBP1 IFIT2 AGRN TRIM56 NR2F2 XRN1 COL6A1 PFN1 SRCAP HERC5 IFI16 MAP7D1 H2AC18 EEF1E1-BLOC1S5 DDX60L CAPN15 NBEAL1 MYH14 TRIM38 PARP9
IFI44 HERC6 SPEN CDRT4 CMPK2 EP300 XAF1 IFI44L GATAD2A OAS1 IFI35 GRINA TAF6 IFIT3 TGFB1 PARP10 ERBB2 SLFN5 BASP1 ZCCHC2 NT5C3A CDC42EP1 RP11-958N24.1 HELZ2 ITGA3
CD68 ANKRD11 IFIT1 TAP1 TAPBP IRF7 LENG8 OAS2 RIGI ZMYND8 USP18 SAMD9L PRKD2 TAP2 APOL1 PLSCR1 AC009950.1 DTX3L CBR1 ERAP2 EVC WBP2 ATP10A FXYD5 PSMB9
ID2 NUMA1 NPIPB3 MX2 PRRC2A CDK18 SLC15A3 BTN3A3 PARP14 SHISA5 MLKL ACTN4 TNFSF10 RASGRP3 BST2 SAMHD1 HAPLN3 SRRM2 MT-ND1 GRN SAMD9 BATF2 MTATP6P1 CH17-64J14.4 UBALD1

Down-regulated or lower (250):
ACACA, ACTR3, AKT3, AL021546.6, AMFR, ANAPC11, ANKHD1, ARHGEF12, ATP5F1A, ATP5F1B, ATP5F1E, ATP5MK, ATP5PB, ATP5PO, ATP6AP2, ATP6V0B, ATXN7L3B, BICC1, BLOC1S5-TXNDC5, BRK1, CBX5, CCNB1, CCT2, CCT4, CD46,
CDC20, CDC50A, CDK4, CENPW, CERK, CHCHD2, CLTC, CNBP, COPG2, COPZ1, COX4I1, COX7A2, COX7C, COXFA4, CSDE1, CTNNB1, CUL2, DARS1, DCP2, DCPH1, DDX1, DESI2, ECHDC1, ECHS1, EEF1A1,
EEF1B2, EEF1G, EIF1, EIF1AXP1, EIF3K, EIF3L, EIF4A1, EIF4G2, EIF5A, ELP2, ENO1, EPRS1, ETFA, FAF1, FBN2, FOCAD, GEMIN4, GLUD1, GNG12, GNPAT, GSTO1, GTF2H2, GTF2IP4, H2AC19, H2AZ1,
H2AZ2, H3-3A, HINT1, HNRNPL, IARS1, IARS2, IPO11, IPO5, ITGAE, ITGAV, JTB, LDHB, LONRF2, LPP, MAGT1, MAPK1, MCM6, MDH1, MICOS10, MMS22L, MPDZ, MRPL27, MRPL33, MRPS16, MTPN,
MTURN, NACA, NAP1L1, NCAPD2, NCKAP1, NDUFB2, NDUFB3, NDUFB8, NDUFV2, NHP2, NSFP1, NUCKS1, OAZ1, ODC1, OXCT1, PARK7, PCID2, PGK1, PLS3, PNMA2, PPIAP22, PPP2R1A, PRDX1, PRDX3, PRDX6,
PRKDC, PSAT1, PSMA2, PSMB1, PSMB5, PSMB7, PSMD13, PSMD2, PTPRG, RACK1, RAN, RBBP7, RBX1, RIOK3, ROCK1P1, RP11-1035H13.3, RP11-432B6.3, RP11-552F3.12, RPA1, RPL10, RPL10A, RPL13A, RPL14, RPL15, RPL17,
RPL19, RPL21, RPL23, RPL23A, RPL27, RPL3, RPL30, RPL31, RPL35A, RPL36A, RPL37, RPL37A, RPL39, RPL4, RPL41, RPL5, RPL6, RPL7, RPL7A, RPL9, RPLP0, RPLP2, RPS10, RPS12, RPS13,
RPS14, RPS15A, RPS16, RPS18, RPS19, RPS21, RPS23, RPS27, RPS27A, RPS29, RPS3A, RPS5, RPS6, RPS8, RPS9, RPSA, RRM1, RSL24D1, SAP30L, SDCBP, SDF2, SDHC, SEC61B, SET, SF3B5,
SFT2D1, SKP1, SLC25A17, SLC25A3, SLC25A5, SLC35B1, SLC3A2, SLC6A8, SMIM30, SNHG32, SNRNP25, SNRPB, SNRPE, SOCS7, SPAG5, SPAG9, SPECC1L-ADORA2A, STARD7, STRADB, TAGLN2, TARBP1, TBC1D5, TGFBR1, TMED10, TMEM106C,
TMEM14C, TMEM203, TMEM258, TMSB4X, TOMM20, TOMM5, TOMM7, TRIAP1, TVP23C-CDRT4, TXNDC5, TXNL4A, TXNRD1, UBE2E3, UBL5, USP22, USP9X, UTRN, VBP1, VCP, VDAC2, VDAC3, WDR11, XPO5, ZACN, ZNF410
